# Intestinal polyposis UMLS CUI-C1257915 mouse GSE6078 sample 952

Organism: Mus musculus
Source: Enrichr library Disease Perturbations from GEO
Set type: genes differentially expressed in disease samples or models against controls
Resource: http://www.ncbi.nlm.nih.gov/geo/

Up-regulated or higher (180):
Ca9, Rplp0, Anxa10, Rps8, Rpl10, Gvin5, Rps18-ps6, Cd24a, Rpl24, LOC100503721, Rpl17-ps10, Gm13430, Gm6402, Dmbt1, Rpl36, Rpl19, Eif3f, Rpl14, Gm16409, GM3601, Rpl11, Rpl23, Rps24, Mt1, Rpl18a,
Rps6-ps4, Defa22, Kxd1, Rpl26, Eef1g, Gm6788, Gm8225, LOC100044627, Igkv8-30, Rps12, Ctse, Rpl12, Rpl37a, Rps7, Rpl39-ps1, LOC100048552, BC094435, Tmsb4x, Eef1a1, Gm10269, Lypd8, Rpl34, LOC100503055, Gm10709, Ybx3,
Rpl22l1, Rpsa, Rpl3, Tpt1, S100a11, Eif5a, Cybrd1, Gm10335, Phlda1, Rpl21, Lgals3, Rpl15, Pglyrp1, Muc17, Rpl4, Rps11, Rpl5, Sptssb, Rps21, Rpl7a, Rpl6, Gm19579, Gm12191, Rpl9, Rps26,
Igh-VJ558, Clu, Tmsb10, Adamdec1, Krt8, Rpl17-ps9, Rps3, Gm5805, Rps10, Defa5, Nme2, Anxa5, Mtm1, Spink4, Ang4, Rps16-ps2, Rps18, Rpl22, Rps12-ps24, Rps27a, Rps3a1, Krt19, Rpl7, Lgals2, Cdh1,
Rpl23a, Rbbp7, Eif3i, Rpl37rt, Cps1, Defa24, Gm3150, Krt18, Rpl14-ps1, Neat1, Olfm4, H2ac23, Rps13, Itln1, Rpl32, Rack1, Lgals4, Gm12508, Actg1, Rpl27, Tuba1b, Iglc2, Gm10268, Rpl35, Hbb-b1,
Ero1a, Rps15a, Rps19, Defa29, Wfdc18, Ptma, Hmgn2-ps1, Prom1, Hba-a2, Hmgn1, Rps2, C1qbp, Rps28, Rps4x, Rps27rt, Rps29, Rplp1, Rpl35a, Snhg8, Rps23, Lyz2, Rpl13, Eef1b2, Snrpd2, Rps15,
Plac8, Rpl8, Rps9, Rpl10a, AY761184, Rpl28, Rpl18, Muc2, Krt7, Naca, S100a6, Rpl36al, Rpl36a, Rpl13a, Rpl27a, Rps20, Snrpe, Gpx1, LOC630855, Anxa13, Rplp2, Rps17, Rpl31-ps12, Rpl38, Rps25, Gm11847,
Lyz1, Rps5, Rpl31-ps17, Ppia

Down-regulated or lower (420):
1810055G02Rik, 2010003K11Rik, 2010106E10Rik, 2200002D01Rik, 2900026A02Rik, Aamdc, Abcc2, Abcg2, Abcg5, Acaa1b, Acaa2, Acad11, Ace2, Aco2, Acox1, Acsl5, Actn4, Acy1, Ada, Adh1, Adh4, Adh6a, Adtrp, Agmo, Agpat2,
Ahcyl1, AI747448, Akp3, Akr1a1, Akr1c12, Akr1c13, Aldh1a1, Aldh1a7, Aldh9a1, Aldob, Alpi, Amn, Amy2a4, Ank, Anpep, Aoc1, Apoa4, Apob, Apoc2, Apoc3, Apol7a, Apol7c, Por, Arg2, Arhgdia,
Asah2, Atp1a1, Atp1b1, Atp2b1, Atp5f1a, Atp5f1b, Atp5f1d, Atp5mc3, Atp5mf, Atp5mk, Atp5pd, Atp5pf, Atp5po, Atp6v0c, B2m, B4galnt2, Bcap31, Bkgd, Bsg, Bst1, Btnl2, C78339, Calml4, Cpb1, Casp7,
Cat, Cbr1, Ccl25, Ccng2, Cda, Cdc50b, Cdh17, Cdhr2, Cdhr5, Cdk11b, Cdr2, Ceacam1, Ceacam18, Ceacam20, Cel, Cela1, Cela2a, Cela3b, Ces1f, Ces2a, Ces2c, Ces2e, Cgref1, Chchd10, Chchd2,
Chp2, Cideb, Cisd3, Ckb, Ckmt1, Clca1, Cldn15, Cldn3, Cldn7, Clec2h, Clps, Clrn3, Cmbl, Cndp2, Copz1, Cox5b, Cox6a1, Cox6b1, Cox6c, Cox7a1, Cox7a2, Coxfa4l3, Cpa1, Creb3l3, Crip1,
Cs, Gip, Scp2, Ctrb1, Ctrl, Ctss, Cyb5a, Cyb5b, Cyb5r3, Cyc1, Cyp2b10, Cyp2c55, Cyp2c65, Cyp2c68, Cyp2d26, Cyp3a11, Cyp3a25, Cyp4f14, Cyp4f16, Cyp4v3, Cystm1, Ddc, Dgat1, Dhrs1, Dhrs11,
Dnaja1, Dnajb9, Dnase1, Dnpep, Dynlt1a, Ehhadh, Eno1b, Enpep, Enpp3, Ephx2, Eps8l3, Exoc3l4, Ezr, Fabp2, Fam234a, Fam3b, Fam3d, Fau, Fbp1, Fbp2, Fcgbp, Ftl1, Ftl2-ps, Gabarap, Gal3st2,
Gapdh, Gde1, Ghitm, Gipc2, Glod5, Glrx, Cycs, Gm12481, GM20309, Gm4076, Gm5485, Gna11, Got1, Gpat3, Gpi1, Gpx2, Gpx4, Gsdmd, Gstm3, Gsto1, Gstp1, Gstt1, Guca2b, Gzma, H2-D1,
H2-K1, H2-L, H2-T13, H2-T23, H2-T3, H2-T7, Hadh, Hadha, Heph, Hspa1a, Hspa1b, Hspa5, Hsph1, Idh1, Ifi27l2b, Ifi35, Ifit1, Ifit1bl1, Ifit1bl2, Ifrd1, Igsf23, Iqgap2, Irf1, Irf7, Itm2b,
Rbp2, Khk, Mpp1, Klf4, Krt20, Lamp1, Lct, Ldha, Leap2, Lgals9, LOC100504952, Lpgat1, Lypd8l, Lysmd3, Manf, Maoa, Mapk3, MARC2, Mcfd2, Mdh1, Mep1b, Mertk, Mgam, Mgst2, Mgst3,
Mlf2, Mme, Mocs2, Mogat2, Ms4a10, Mttp, Muc13, Mxd1, Myh14, Myo15b, Myo1a, Myo7b, Naaladl1, Naprt, Nat8f4, Nat8f5, Ncoa4-ps, Ndufa1, Ndufa3, Ndufa5, Ndufa6, Ndufb7, Ndufs2, Ndufv1, Ndufv2,
Ndufv3, Nfkbia, Nherf1, Nlrp6, Noct, Npc1l1, Oasl1, Oaz1, Oaz1-ps, Ogdh, Otop3, P4hb, Papss2, Pcyt2, Pdcd6, Pdzk1, Pepd, Pfn1, Pgam1, Pgd, Ggt1, Pgm1, Pgrmc1, Phyh, Picalm,
Pigr, Pkm, Pla2g12b, Plin3, Pls1, Pmaip1, Pnlip, Pnliprp1, Pnp, Pnp2, Ppa1, Prdx5, Prr15l, Prss2, Prss3b, Prxl2b, Psmb10, Psme1, Psme2, Ptgr1, Ptprr, Rab6a, Reg1, Reg3g, Rfk,
Rhoc, Rnase1, Rnf128, Zfp36, Rnf167, S100g, Sar1b, Sdha, Sdhb, Sec14l2, Sec23a, Sec24d, Sectm1b, Serpinb1a, Serpinb6a, Sfxn1, Sgk1, Slc13a1, Slc23a4, Slc25a15, Gda, Slc25a3, Slc25a45, Slc25a5, Slc26a6,
Slc27a2, Slc27a4, Slc28a2, Slc2a2, Slc2a5, Slc35b1, Slc37a2, Slc39a4, Slc3a1, Slc3a2, Slc40a1, Slc46a1, Slc4a7, Slc5a1, Slc6a19, Slc6a20a, Slc6a8, Slc7a9, Slc9a3, Smdt1, Smim22, Smpdl3a, Smpdl3b, Snx3, Xdh,
Spink1, Spint1, Spint2, St14, Sult1b1, Sult2b1, Surf4, Sycn, Taldo1, Tapbp, Tcn2, Tfg, Tm4sf20, Tm4sf5, Tm6sf2, Tma7, Tmbim1, Tmbim6, Tmem37, Tmem41a, Tmem45b, Tmt1b, Tob1, Tpi1, Treh,
Trim31, Try5, Tspan3, Ugdh, Ugt1a10, Ugt2b34, Ugt2b5, Upp1, Uqcr11, Uqcrb, Uqcrc1, Uqcrc2, Uqcrfs1, Uqcrh, Ush1c, Vamp8, Vdac2, Vdr, Vil1, Xpnpep1

Study: GSE6078
